# CPC020 HA1E 6H-BRD-K34332553-10.0

Organism: Homo sapiens
Source: Enrichr library LINCS L1000 Chem Pert
Set type: genes differentially expressed after treatment with a drug or compound
Resource: https://clue.io/

Up-regulated or higher (34):
- ACTB (actin beta)
- AFF1 (ALF transcription elongation factor 1)
- AKAP13 (A-kinase anchoring protein 13)
- ATP2B2 (ATPase plasma membrane Ca2+ transporting 2)
- BAHCC1 (BAH domain and coiled-coil containing 1)
- CAPN1 (calpain 1)
- CAPN10 (calpain 10)
- CCNH (cyclin H)
- CCT2 (chaperonin containing TCP1 subunit 2)
- CEP164 (centrosomal protein 164)
- CYP2C9 (cytochrome P450 family 2 subfamily C member 9)
- DR1 (down-regulator of transcription 1)
- FBXO9 (F-box protein 9)
- FOSL2 (FOS like 2, AP-1 transcription factor subunit)
- H2BC8 (H2B clustered histone 8)
- HFE (homeostatic iron regulator)
- IGHM (immunoglobulin heavy constant mu)
- ITGB5 (integrin subunit beta 5)
- KCNK5 (potassium two pore domain channel subfamily K member 5)
- KDM4B (lysine demethylase 4B)
- KIF5C (kinesin family member 5C)
- LAGE3 (L antigen family member 3)
- POU5F1P4 (POU class 5 homeobox 1 pseudogene 4)
- PPFIBP2 (PPFIB scaffold protein 2)
- PPIA (peptidylprolyl isomerase A)
- PPM1H (protein phosphatase, Mg2+/Mn2+ dependent 1H)
- PPP1R17 (protein phosphatase 1 regulatory subunit 17)
- PRAMEF11 (PRAME family member 11)
- PRG4 (proteoglycan 4)
- PSMA7 (proteasome 20S subunit alpha 7)
- PTK2B (protein tyrosine kinase 2 beta)
- TFDP1 (transcription factor Dp-1)
- TLCD3A (TLC domain containing 3A)
- ZNF586 (zinc finger protein 586)

Down-regulated or lower (37):
ABCA5, ABCA6, ADH5, AHNAK, ALDH3B1, ARID5B, ATXN10, ATXN2L, ATXN7L1, BCR, BMP1, BUB1, CANT1, CD84, CDK1, CEP85, CLEC4M, CNDP2, COPZ2, DLK2, EPS8L2, ETF1, FAT1, GRN, GTF2E2,
H3C11, H4C4, HADHB, HCG4, HDGFL3, HLA-DOA, HNRNPH2, ITGB4, LRPAP1, RFX5, SLC5A6, XBP1
